GSE92434_1_v_0_ebf1_mouse
Mus musculus (genes given as human orthologs), Harmonizome dataset RummaGEO Gene Perturbation Signatures

rna seq fl prob wt strain background c57bl6/j / variation wild type vs rna seq fl prob ebf ko strain background c57bl6/j / variation ebf1 knock (RummaGEO, )

Study: GSE92434
Link: https://rummageo.com/term-search?q=GSE92434
Set type: gene perturbation
Association: gene-gene perturbation associations by differential expression of genes across RNA-seq samples from NCBI GEO
Measurement: gene expression by RNA-seq

Increased expression (1480):
AAGAB AAMP ABCA2 ABCA7 ABCB10 ABCB9 ABCC1 ABCC4 ABHD15 ABHD4 ABHD5 ABI2 ABR ABTB2 ACADM ACADSB ACO1 ACOT11 ACOT7 ACOX1 ACTG1 ACTN1 ACTN2 ACTR1B ACTR3B
ACVR1B ADAM11 ADAMTS10 ADAMTS3 ADAP1 ADCY6 ADCY7 ADD3 ADGRA3 ADGRE1 ADGRG3 ADGRG5 ADGRL1 ADORA2B ADORA3 AFAP1 AFF4 AGPAT2 AGRN AGTRAP AHCYL2 AHDC1 AHNAK AHNAK2 AHR
AK1 AK8 ALDH3A1 ALDH4A1 ALDH6A1 ALDH7A1 ALOX5AP ALPK3 AMPD3 ANGPT1 ANGPTL2 ANGPTL4 ANKRD44 ANKS1A ANO1 ANPEP ANTXR1 ANTXR2 ANXA1 ANXA5 ANXA6 AOAH AP3M2 APH1B APOBR
APPL2 AQP9 ARAP3 ARF3 ARFGEF3 ARFIP1 ARHGAP18 ARHGAP23 ARHGAP39 ARHGAP6 ARHGAP9 ARHGDIB ARHGEF10L ARHGEF25 ARHGEF40 ARID3A ARL10 ARL11 ARL4C ARL8A ARNT2 ARRB1 ARSB ASPNAT ASS1
ATF6 ATG13 ATG2A ATL1 ATN1 ATOSA ATP10A ATP2B4 ATP6V0A1 ATP6V0D1 ATP6V1G2 ATP8B4 AVPI1 AXL AZIN2 B3GALT5 B3GLCT B4GALNT1 B4GALNT4 B4GALT5 BACE1 BAG2 BAHCC1 BAIAP2 BAIAP3
BAMBI BBS2 BBX BCAS3 BCL10 BCL11B BCL2 BCL9L BCO2 BEND4 BET1 BHLHE40 BICDL1 BIN2 BKGD BLTP3A BMF BMP2K BMP7 BPHL BRWD1 BSN BST2 BTBD8 BTG3
C19orf12 C19orf38 C1orf162 C1orf174 C1orf21 C1QL2 C22orf23 C7orf25 CACNA1D CACNB3 CALCOCO1 CALHM2 CALML3 CAMK1D CAMK2A CAMK2B CAMK2G CAMKV CAPG CAPN1 CAPN3 CAPN5 CARD19 CARMIL1 CASP3
CASP6 CASP9 CASQ2 CASS4 CASTOR2 CBARP CBL CCDC102A CCDC122 CCDC187 CCDC28A CCDC40 CCDC71L CCDC88B CCDC90B CCDC91 CCL5 CCNDBP1 CCPG1 CCR1 CCR2 CCR4 CCR6 CCR9 CD101
CD151 CD2 CD244 CD27 CD276 CD28 CD300C CD300LB CD300LF CD33 CD34 CD3G CD44 CD47 CD63 CD7 CD72 CD80 CD86 CD9 CD96 CDC14B CDC42BPG CDC50A CDH13
CDH23 CDHR4 CDK14 CDK18 CDK20 CDK5RAP1 CDK6 CDKN1A CDS1 CDYL2 CEBPA CEBPB CELA1 CEMIP2 CENPV CEP170B CERS6 CFAP20DC CFAP418 CGAS CHD4 CHDH CHMP5 CHN2 CHPF
CHRNB1 CHST11 CIMIP3 CKAP4 CKMT1B CLBA1 CLCF1 CLCN5 CLDN2 CLEC12A CLIP2 CLIP4 CLMB CLN8 CLNK CLYBL CMAS CMKLR1 CMTM8 CNKSR3 CNNM2 COA5 COL15A1 COL23A1 COL9A3
COLGALT1 COMMD7 COPZ2 COQ10B COQ9 CORO2A CORO6 COX6A2 CPEB2 CPNE2 CPNE3 CPT1A CRACDL CRACR2A CRADD CRAT CREB5 CREG1 CRELD2 CRISPLD2 CRMP1 CROT CRTAC1 CRTC3 CRY2
CRYZL1 CSDE1 CSMD1 CST7 CTBP2 CTIF CTNNBIP1 CTNNBL1 CTNND2 CTNS CTR9 CTSD CTSL CTSW CTXN1 CUEDC1 CUL7 CXADR CXCR3 CXCR5 CYB5R3 CYTH4 D2HGDH DACT3 DAG1
DAND5 DAP DAPK2 DAPP1 DBN1 DBP DCAF12 DCAF5 DCLRE1A DDI2 DDX4 DDX6 DECR1 DEPP1 DGKG DGKH DHRS3 DIABLO DIPK2A DLX1 DMRT1 DMRT3 DMXL2 DNAAF5 DNAAF9
DNAI1 DNAI4 DNAJB14 DNAJC28 DNAL1 DNMBP DNMT3B DOCK5 DOCK8 DOK2 DOK7 DOP1B DPCD DRC1 DSE DSPP DTX3 DUSP18 DYNC2LI1 DYNLT2 DYRK4 DZIP3 E2F6 ECI1 EDNRA
EEIG1 EEPD1 EFCAB14 EFHD1 EFHD2 EGLN3 EHBP1 EID1 EIF2S3 ELMO2 ELOVL7 EMID1 EML2 EMP1 EMP3 ENAH ENHO ENO3 EOMES EPHA1 EPHB6 EPM2AIP1 EPS8L1 EPSTI1 ERBB3
ERLIN2 ERLN ERN1 ERRFI1 ESAM ESM1 ESPN ESR1 ESRP1 ETS2 EVI5 EXOC3L2 EXT1 EYA1 EYA2 F13A1 F2R F2RL2 FAAH FABP5 FADS3 FADS6 FAM117A FAM169A FAM174B
FAM91A1 FARP1 FBLN1 FBRS FBXL20 FBXO17 FBXO28 FBXO3 FBXW4 FBXW8 FCER1G FDXR FES FFAR2 FGD3 FGF8 FGL2 FGR FHIP1B FILIP1 FKBP5 FLNA FLNB FLOT1 FLRT3
FLT3 FLT3LG FMNL1 FMNL2 FMNL3 FNBP1 FNDC10 FNDC3A FNDC3B FNIP2 FOXF1 FOXO3 FOXRED2 FRAT2 FRRS1 FSTL3 FTL FUBP3 FUCA2 FURIN FUT4 FUT7 FUT8 FXYD5 FYB1
FZR1 GAA GABARAPL1 GAPT GARIN3 GATA3 GCK GCNT1 GCNT2 GCSAM GFI1B GFPT1 GGT5 GGTA1 GHITM GK5 GLI2 GLIPR1 GLIPR2 GLIS2 GLP1R GLRX GNB5 GNG12 GNG2
GNPNAT1 GOLGA4 GOLM1 GP9 GPC5 GPR146 GPR15 GPR160 GPR171 GPR174 GPR20 GPR25 GPR34 GPR55 GPR68 GPR87 GPRIN3 GPX1 GRAMD1A GRAMD1B GRAMD2B GRAP2 GRIA2 GRIA3 GRIFIN
GRK3 GSDMD GSN GSTO1 GTF2IRD2 GUCY1A1 GUCY2C GUSB GYG1 GZMA H6PD HAAO HABP4 HAGH HAND1 HAVCR2 HDAC4 HDAC9 HDGFL3 HDLBP HEATR5A HECTD1 HECTD2 HEMGN HGFAC
HID1 HLA-DMA HLA-DQA1 HLCS HLX HMCN2 HMGA2 HMOX1 HNF4A HNRNPLL HOATZ HOXA10 HOXA11 HOXA2 HOXA3 HOXA4 HOXA5 HOXA6 HOXA7 HOXC4 HP1BP3 HPGDS HPS6 HS3ST1 HSDL2
HSPA12B HSPA4L HSPBAP1 HTRA1 HVCN1 ICAM1 ICOS ID2 IDH2 IER3 IFFO2 IFNAR1 IFNAR2 IFNG IFT27 IFT54 IFT57 IGF1 IGF2 IGF2R IGFBP6 IGSF3 IKBKG IKZF1 IKZF4
IL10RB IL12A IL12RB2 IL17RE IL18 IL18R1 IL18RAP IL1R1 IL1R2 IL2RB IL2RG IL36R IL4R IL6R IL6ST INAVA INPP4A INPP5B IQGAP2 IQSEC2 IRAG1 IRAK1 IRAK2 IRS1 ISYNA1
ITGA3 ITGA4 ITGA8 ITGAD ITGAL ITGAM ITGAX ITGB2 ITGB3 ITGB7 ITK ITM2B ITPK1 ITPRIPL2 ITSN1 JAML JARID2 JCHAIN JDP2 JUP KANK2 KCNE3 KCNG1 KCNG2 KCNH2
KCNJ1 KCNJ8 KCTD1 KCTD11 KDM5A KDM5B KDM5C KDM6A KDM7A KDSR KIAA0513 KIF13A KIF5A KIT KLF3 KLF4 KLF5 KLF7 KLHDC2 KLHL18 KLHL30 KLHL7 KLRK1 KMT2C KSR1
LACC1 LACTB LAMA3 LAMA5 LAPTM5 LARGE1 LASP1 LAT LAT2 LAX1 LAYN LCK LDLRAD4 LEKR1 LEPROTL1 LGALS1 LGALS3BP LHFPL2 LIFR LIMK1 LIMS1 LINGO4 LIPT2 LIPT2-AS1 LMTK1
LPAR1 LPCAT4 LPIN1 LPIN2 LRATD2 LRBA LRMDA LRP1 LRP12 LRRC23 LRRC66 LRRFIP1 LRRK1 LSP1 LST1 LTB4R LVRN LY6D LY86 LYZL1 LZTFL1 LZTS2 MACF1 MACROH2A1 MAFF
MAML3 MAN1C1 MAN2B2 MANBA MAP1A MAP3K19 MAP3K20 MAP3K8 MAP4K5 MARCHF8 MARCHF9 MARCO MARVELD1 MAST3 MATK MATN1 MAVS MBOAT2 MBOAT7 MCAM MCFD2 MCOLN2 MCOLN3 MCTP2 ME1
MED12L MED13L MED22 MEF2A MEF2C MEIS1 MEX3B MFSD12 MGAT3 MGST2 MICALL1 MICALL2 MIF4GD MIGA1 MILR1 MKNK1 MLKL MLYCD MMP28 MN1 MOB3B MOB3C MORC1 MORC2 MOV10
MPO MPP7 MRGPRE MSRB2 MST1R MTA3 MTCL2 MTFR2 MUC1 MVB12B MXD4 MYCL MYCN MYL6B MYMK MYO10 MYO18A MYO18B MYO1F MYO6 MYO9A MYOM3 MYRF NAA80 NAV1
NBEA NBR1 NCAM2 NCCRP1 NCF1 NCKAP1 NCOA4 NCR1 NCS1 NDRG1 NDST1 NDUFV3 NEBL NEDD4 NEK6 NET1 NEURL1B NFAM1 NFATC1 NFATC2 NFE2 NFIC NFIL3 NFILZ NFKB1
NHERF2 NHLRC1 NHSL1 NHSL3 NIBAN2 NINJ1 NIPAL3 NISCH NKD1 NKG7 NKX2-3 NLGN2 NLRP1 NLRP10 NMNAT1 NOD1 NOL4L NOL6 NOPCHAP1 NOTCH1 NOTCH2 NOTCH3 NPC1 NPHP1 NPTXR
NR1H4 NR2C1 NRCAM NRGN NRP1 NRP2 NT5C2 NT5DC1 NT5DC2 NTN1 NTSR1 NUGGC NWD1 NYNRIN OAF OLFM1 OMA1 ONECUT3 ORAI3 OSBPL3 OSBPL5 OSBPL8 OSM OTOF OTULINL
OXR1 OXSM P2RX1 P2RY14 P2RY2 PACSIN1 PAFAH2 PALD1 PALM PAN3 PANK1 PAOX PAPOLG PAPSS1 PAQR5 PAQR7 PAQR8 PARD6B PARP12 PARP4 PATZ1 PBXIP1 PC PCDHA6 PCNX1
PCTP PCYT1A PDCD4 PDCD6IP PDCL PDE3B PDE4A PDGFA PDGFB PDGFRB PDIA5 PDK2 PDXK PELI2 PEPD PER2 PER3 PERP PEX11A PEX5L PFKM PGAP2 PGLYRP2 PGM1 PGM2L1
PHACTR2 PHETA2 PHF21A PHKA2 PHLDA3 PIGP PIGZ PIK3CB PIK3CG PIK3IP1 PIK3R1 PIK3R2 PIM2 PIP4K2A PIP5K1A PITPNM1 PJA1 PJA2 PLA2G15 PLA2G6 PLAC8 PLCE1 PLEC PLEK PLEKHA6
PLEKHA7 PLEKHG5 PLEKHG6 PLEKHM2 PLET1 PLIN2 PLOD1 PLPP7 PLTP PLXNC1 PLXND1 PMAIP1 PNCK PNKD PNPLA2 PNPLA7 PNPO POGK POMK POU6F1 PPDPF PPFIA1 PPFIA4 PPIC PPM1H
PPM1J PPM1L PPM1M PPP1R13B PPP2R1B PPP2R3A PRDM11 PRDM5 PREPL PRF1 PRICKLE1 PRKAG2 PRKAR1A PRKAR2A PRMT2 PRPF40B PRR36 PRR5 PRRC1 PRRT2 PRSS16 PRSS57 PRXL2C PSD3 PSKH1
PSTPIP1 PSTPIP2 PTAFR PTBP3 PTGDS PTGER3 PTGFRN PTGIS PTK7 PTMS PTOV1 PTPN1 PTPN11 PTPN21 PTPN22 PTPN3 PTPN5 PTPRA PTPRC PTPRE PTPRF PXDN PXN PXYLP1 PYGM
R3HDM4 RAB11FIP4 RAB11FIP5 RAB27A RAB37 RAB3D RAB44 RAB4A RABGAP1L RAD51D RAD9B RALBP1 RALGDS RALGPS1 RAMP1 RAP2A RAPGEF2 RAPGEF3 RAPH1 RAPSN RARA RARG RASA3 RASGRF2 RASGRP4
RASL11B RASSF4 RBL2 RECK REEP1 REPS1 RETNLB RETREG1 RGCC RGP1 RGS1 RGS10 RGS12 RGS18 RGS3 RHBDL3 RHOB RHOBTB1 RHOQ RHOU RILPL1 RINL RIPK4 RIPOR3 RNASE6
RNF114 RNF130 RNF149 RNF150 RNF166 RNF213 RNF214 RNF227 RNF24 RNF43 RNH1 ROGDI ROR1 RORC RPS6KA1 RPS6KA2 RREB1 RSPO1 RTN4R RTN4RL1 RUFY4 RUNX2 RUNX3 RWDD2A RXRA
S100A11 S100A4 S100A6 S1PR3 SACK1H SALL2 SALL3 SAMD10 SAMD9L SAMHD1 SARAF SATB1 SCAMP1 SCARB2 SCART1 SCCPDH SCEL SCN3A SCUBE3 SDC3 SEC14L1 SEC24D SECISBP2L SELENOK SELENON
SELL SELPLG SEMA4A SEMA4C SEMA6B SENP6 SEPTIN8 SERF2 SERP2 SESN2 SETBP1 SETD7 SEZ6L SFMBT2 SFXN5 SGK3 SGSH SH2D2A SH2D5 SH3BP1 SH3BP4 SHANK1 SHB SHISA2 SHISA5
SHROOM2 SIAE SIDT2 SIRPA SIRT3 SIX5 SKAP2 SKI SLA2 SLC13A5 SLC14A1 SLC14A2 SLC16A10 SLC16A14 SLC16A2 SLC16A5 SLC16A7 SLC17A8 SLC18A1 SLC22A17 SLC22A23 SLC22A3 SLC24A3 SLC25A12 SLC25A13
SLC25A23 SLC25A35 SLC25A38 SLC25A45 SLC26A11 SLC27A2 SLC28A1 SLC29A3 SLC2A6 SLC35B4 SLC35E3 SLC35F5 SLC37A1 SLC38A12 SLC38A6 SLC38A7 SLC39A4 SLC43A2 SLC44A5 SLC49A4 SLC51A SLC5A3 SLC6A6 SLC6A7 SLC75A1
SLC8A1 SLC9A9 SMAD5 SMAD7 SMIM5 SMO SMOX SMURF2 SNAI3 SNAP23 SNED1 SNTB1 SNX18 SNX24 SNX29 SOAT1 SOAT2 SOCS5 SOHLH1 SORL1 SORT1 SOS2 SOX5 SOX6 SP100
SP7 SPA17 SPACA9 SPAG9 SPATS2 SPECC1 SPEG SPINT2 SPNS1 SPNS2 SPNS3 SPRN SPRYD7 SPTBN1 SRGAP3 SRGN SRPK2 SSBP3 SSH1 SSR3 SSTR2 ST18 ST3GAL2 ST3GAL4 ST6GALNAC6
ST8SIA1 STAB2 STARD10 STARD3 STARD9 STAT1 STAT3 STING1 STK17B STK32C STOM STON2 STUM STXBP2 STXBP5 STXBP6 SUCLG1 SULT2B1 SUN2 SUOX SV2A SYNE1 SYNE3 SYNGAP1 SYNJ1
SYNJ2 SYNPO2L SYTL1 SYTL3 TACC2 TAMALIN TAX1BP1 TBC1D15 TBC1D16 TBC1D22A TBC1D2B TBC1D5 TBC1D9B TBCEL TBKBP1 TBX21 TCF7 TDRD7 TEF TES TESK1 TET1 TEX2 TFRC TGFB3
TGFBR1 THNSL1 THTPA THY1 TIGIT TIMP2 TIPE2 TLCD4 TLE3 TLN1 TLN2 TLR7 TM6SF1 TMEM119 TMEM121B TMEM132D TMEM154 TMEM17 TMEM176A TMEM181 TMEM254 TMEM38A TMEM41A TMEM43 TMEM44
TMEM50B TMEM51 TMEM86A TMIGD3 TMPRSS3 TMPRSS7 TMSB10 TNFRSF18 TNFRSF1A TNFRSF25 TNFRSF9 TNFSF10 TNFSF14 TNFSF8 TNKS TNNI1 TNNI2 TNNT3 TNRC6B TNS1 TNS3 TOB1 TOGARAM2 TOM1 TOM1L2
TOX2 TPCN1 TPH1 TPM2 TPMT TRAF1 TRAFD1 TRAT1 TRERF1 TRIM13 TRIM46 TRIM55 TRIO TRIP10 TRIT1 TRPV2 TRPV4 TSC22D1 TSC22D2 TSGA10 TSHB TSHZ3 TSPAN2 TSPAN3 TSPAN9
TSPO TSPYL4 TSTD2 TTC3 TTC7A TTYH2 TTYH3 TUBA1A TUBA8 TUBB2A TUT7 TWSG1 TXK TXLNB TXNDC15 TYROBP UBALD1 UBASH3A UBASH3B UBIAD1 UBLCP1 UBR2 UBTD1 UBXN4 UGCG
UNC13A UNC13D UNC50 UNC5B URGCP USP11 USP2 USP20 USP22 USP53 VAMP1 VAMP3 VASH1 VCAN VIM VMAC VPS26B VPS37A VPS39 VRTN VSIG2 VSIR VWA8 WAPL WBP1L
WDFY1 WDFY2 WDFY3 WDR13 WDR26 WDR45 WHRN WIPI1 WNT10A WNT10B WNT9A WSB2 WWC2 XBP1 XPC XRCC2 YES1 YPEL5 ZAP70 ZBTB10 ZBTB16 ZBTB34 ZBTB38 ZC3H7B ZDHHC15
ZDHHC20 ZDHHC23 ZDHHC8 ZFHX2 ZFHX3 ZFP2 ZMYM3 ZNF146 ZNF182 ZNF184 ZNF217 ZNF219 ZNF22 ZNF24 ZNF250 ZNF296 ZNF316 ZNF362 ZNF512B ZNF516 ZNF518B ZNF609 ZNF623 ZNF652 ZNF703
ZNF704 ZNF76 ZNF768 ZSWIM7 ZYX

Decreased expression (1122):
ABCB6, ABCG2, ACP6, ACSBG1, ACSF2, ACSL1, ACTA2, ACVR1, ACVR2A, ADA, ADAM19, ADARB1, ADGRF1, ADGRL2, ADHFE1, ADRB2, AFF1, AGFG1, AGGF1, AGK, AGO4, AGPAT3, AGPAT4, AIM2, AJUBA,
AKAP12, AKAP5, AKT3, ALMS1, ALPK1, ALPL, ALS2, AMACR, AMIGO1, AMMECR1, AMOTL1, ANGPTL1, ANGPTL3, ANGPTL7, ANK2, ANKRD12, ANKRD13C, ANKRD33B, ANKRD50, ANKRD6, ANO4, ANO6, AP1AR, APBA2, APBB2,
APLP2, APOBEC1, ARC, ARFGEF1, ARHGAP12, ARHGAP15, ARHGAP33, ARHGEF12, ARHGEF3, ARHGEF5, ARHGEF9, ARID1B, ARID5B, ARL4A, ARL5C, ARMCX1, ARMCX3, ARMCX4, ARMCX6, ARPC5L, ASAH2, ASAP1, ASAP2, ASB2, ASF1B,
ASNS, ASPM, ATAD1, ATL2, ATP11C, ATP1B1, ATP2B1, ATP8B2, AUTS2, B3GALT1, B3GNT2, B3GNT5, B3GNT8, B4GALT4, BACH2, BAZ1A, BCAR3, BCAT1, BCKDHB, BCL11A, BCL2L1, BCL2L15, BCL2L2, BCL7A, BEGAIN,
BEND5, BEX3, BFSP2, BICD1, BICRA, BIN1, BIVM, BLK, BLNK, BMAL1, BNIP3, BST1, BTBD10, BTBD3, BTG1, BTK, BTLA, C18orf54, C19orf44, C1GALT1, C1orf54, C22orf15, C4orf50, C5orf34, CA2,
CA3, CACNA1B, CACNA1E, CACNA1H, CACNA1I, CACNB2, CAMK1G, CAMK2D, CAMK4, CAPN7, CAPSL, CARD6, CARNS1, CASK, CASKIN2, CAV2, CCDC125, CCDC152, CCDC42, CCDC66, CCDC69, CCDC88A, CCN3, CCNA2, CCNB2,
CCND3, CCR7, CD19, CD1D, CD22, CD24, CD248, CD2AP, CD36, CD37, CD38, CD53, CD55, CD79A, CD79B, CD81, CD84, CDC25B, CDC42BPA, CDC42EP4, CDH5, CDHR2, CDKL1, CDKL5, CDKN2C,
CDKN3, CDON, CDR2, CDS2, CECR2, CELF3, CENPF, CENPN, CENPS, CEP128, CEP170, CEP250, CEP41, CEP55, CEP78, CERK, CERS4, CHAC1, CHCHD10, CHCHD6, CHD7, CHD9, CHRDL1, CHST15, CHST3,
CIBAR1, CISD1, CKAP2, CLASP1, CLEC4F, CLGN, CLIC6, CLOCK, CNDP2, CNN3, CNRIP1, CNTLN, COL27A1, COL5A2, COL5A3, CORO2B, CORO7, CPLX2, CPM, CPQ, CR2, CRELD1, CRHBP, CRIM1, CRISP1,
CRYBG3, CSF1, CSF2RB, CSGALNACT1, CSRP2, CSTB, CTDSPL, CTH, CTNND1, CTSE, CTSS, CXCR4, CYB561A3, CYB5A, CYBB, CYBC1, CYFIP1, CYP39A1, CYP4V2, CYTH1, DACH2, DAGLB, DBNDD2, DCBLD1, DCBLD2,
DCK, DCLK2, DCLRE1C, DDHD1, DDI2, DEK, DENND11, DENND1A, DENND5B, DEPDC1, DEPDC7, DEPTOR, DGKA, DGKE, DIO2, DIP2C, DMXL1, DNA2, DNAH1, DNAH12, DNAI7, DNAJB13, DNAJB5, DNAJC21, DNASE1L3,
DNPH1, DNTT, DOCK4, DOCK6, DOCK7, DOCK9, DOK3, DPP4, DPT, DPY19L2, DRC9, DSEL, DST, DSTN, DUSP2, DYNLT3, DYRK2, E2F2, E2F5, E2F7, E2F8, EAF2, EBF1, ECI2, ECPAS,
EDARADD, EFNB1, EFNB2, EGFL6, EHD2, EIF4E3, ELAPOR2, ELK1, ELK4, ELOF1, ELOVL6, ENDOU, ENG, ENPEP, ENTPD1, ENTREP2, EPB41L4B, EPB41L5, EPHA2, EPHA5, EPHB4, EPHX1, EPS8, EQTN, ERC1,
ERCC5, ERG, ERO1B, ESCO2, ESYT1, ETHE1, ETS1, EVL, EXTL3, EZH2, F8, F9, FAM107B, FAM111A, FAM13A, FAM204A, FAM221A, FAM43A, FAM53B, FAM78B, FAM81A, FANCM, FBXL12, FBXL14, FBXL5,
FBXO5, FCRL6, FCRLA, FER, FFAR1, FGD6, FGF13, FGGY, FILIP1L, FJX1, FMR1, FNBP1L, FNDC9, FOXC1, FOXO1, FOXO6, FOXP4, FREM2, FRMD4A, FRMD6, FRYL, FSIP1, FXYD6, FYB2, FZD5,
FZD9, GAB1, GALNT10, GALNT14, GALNT3, GAS2L1, GCH1, GFRA2, GGA2, GIMAP1, GJC2, GKAP1, GLCCI1, GLDC, GLUL, GM2A, GMDS, GMFG, GNAI1, GNAO1, GNAT3, GNG4, GNGT2, GOLM2, GOPC,
GP2, GPAM, GPAT3, GPCPD1, GPD1L, GPHN, GPM6A, GPR137B, GPR152, GPR155, GPR161, GPR82, GPSM2, GRB10, GRB7, GRK2, GRK5, GRN, GTF2A2, GTF2IRD1, H1-2, H1-4, H1-5, H2AC20, H2AC4,
H2AX, H3C1, H3C13, HACL2, HCFC2, HDAC10, HDAC7, HDAC8, HEG1, HEMK1, HERC3, HERC6, HES1, HES5, HEYL, HIBADH, HIPK2, HIVEP2, HIVEP3, HLA-DOB, HMGB1, HMGB2, HMGB3, HMGCLL1, HMGN3,
HMGN5, HMOX2, HNF1B, HNRNPUL1, HOOK1, HPGD, HPRT1, HSD17B11, HSH2D, ICA1, ID3, IFI27L2, IFIT2, IFT22, IFTAP, IGF1R, IGLL1, IGSF9, IKZF3, IL15, IL27RA, IL33, IL5RA, IMPDH1, INPP4B,
INPPL1, INSM1, IPCEF1, IPMK, IQSEC1, IRAG2, IRAK3, IRF4, ISL1, ITM2A, ITPR2, ITPR3, IZUMO1R, JAG1, JAKMIP1, JCAD, KANK1, KANSL1L, KCNA5, KCNB1, KCNIP4, KCNJ15, KCNK10, KCNMA1, KCNQ5,
KCTD14, KIAA0040, KIAA1549, KIAA1958, KIF18A, KIF1C-AS1, KIRREL1, KLF12, KLHL14, KLHL23, KLHL32, KLHL6, KLK7, KLK8, KMT2A, KRT222, KYNU, LAMB3, LAMC1, LANCL2, LCORL, LDHA, LDLRAP1, LEF1, LGALS9,
LGI2, LGMN, LGR4, LHFPL1, LHPP, LHX2, LIG1, LIG4, LIN28B, LIPA, LMBRD1, LMO7, LNPK, LOC124904660, LPCAT1, LPCAT2, LPGAT1, LRCH1, LRIG3, LRP2BP, LRRC18, LRRC49, LRRC8B, LRRCC1, LRRK2,
LRRN3, LRRN4, LRRTM2, LRTM3, LTBP4, LTK, LUZP1, LXN, LY96, LYPLAL1, LYSMD4, MACIR, MAGED1, MAGED2, MAGEL2, MAGI3, MAML2, MAN1A1, MAN2A1, MAOA, MAP2, MAP3K4, MAP4K2, MAP7, MAP9,
MAPK11, MARCKS, MARS2, MAST2, MAST4, MATCAP2, MBD2, MBD4, MBNL3, MC1R, MED14, MEGF6, MEGF8, MEGF9, MELK, MFSD6, MGLL, MGST1, MICAL3, MICU1, MIER3, MINDY2, MINDY4, MIOS, MKI67,
MLH3, MMP10, MMP11, MMP13, MMRN1, MOSPD3, MPP1, MPZL2, MREG, MS4A2, MSH5, MSRA, MTAP, MTCL1, MTM1, MTNR1B, MTOR, MTRES1, MTSS1, MTURN, MUCL3, MYBL1, MYBPC2, MYH10, MYL4,
MYLIP, MYO1C, MYO1D, MYO7A, MYOF, MZB1, NADK2, NAGA, NAP1L5, NAPSA, NBDY, NCK2, NDC80, NEDD9, NEIL3, NEK2, NEURL1, NFATC3, NFIA, NFKBIZ, NHS, NIBAN3, NIPBL, NKD2, NLRC4,
NR6A1, NRXN1, NSD2, NSG2, NTPCR, NUCB2, NUP210, NUP210L, NYX, OCRL, OLFML2B, OOSP1, OPRM1, OR2K2, OSR2, OTUB2, OTUD1, P4HA1, PABPC5, PAFAH1B3, PAK1, PALM2AKAP2, PAN2, PANK4, PARD3,
PATJ, PAX5, PBX3, PCBP3, PCDH11X, PCDH17, PCDH9, PCDHGA12, PCDHGC3, PCGF5, PCLAF, PCMTD1, PCNA, PCOLCE2, PCP4, PCP4L1, PDE11A, PDE2A, PDE4D, PDE8A, PDSS1, PECR, PFKFB3, PFN2, PGAP1,
PGF, PHF19, PHLDA1, PHYH, PI4KA, PIF1, PIGT, PIK3AP1, PIK3C2A, PIK3C2B, PINLYP, PIP4P2, PIPOX, PKD1L3, PKIB, PKIG, PKN1, PKP4, PLA2G12A, PLA2G4C, PLCG1, PLCH1, PLCL1, PLD4, PLEKHA8,
PLEKHG2, PLEKHM3, PLOD2, PLS3, PLSCR4, PLXDC1, PLXNA1, PLXNA2, PLXNB2, PNP, POFUT3, POGLUT2, POLA1, POLD1, POLH, POLR1H, PON2, PON3, POPDC1, POU2AF1, POU2AF2, POU2AF3, POU2F2, PPFIBP1, PPM1E,
PPP1CB, PPP2R5A, PPP3CC, PPT1, PRDM16, PRDM9, PRDX4, PREP, PRKAA2, PRKCB, PRKCD, PRKCE, PRKCG, PRKCQ, PRKD2, PRLR, PROS1, PROX1, PRPS1, PRR13, PRRG1, PRXL2A, PSME4, PSPH, PSRC1,
PTGER4, PTGR1, PTK2, PTP4A3, PTPRCAP, PWWP3B, PXK, QRSL1, QSER1, QTMAN, RAB23, RAB3B, RAG1, RAI14, RALGPS2, RANGRF, RAP1GAP2, RAP1GDS1, RAPGEF5, RAPGEFL1, RARRES1, RASGRP1, RASGRP2, RASGRP3, RASSF3,
RBL1, RBM44, RCBTB1, RCSD1, RD3L, RDH10, RDH12, RDM1, REEP2, RESF1, RFC3, RFTN2, RGMB, RGS8, RHBDF2, RIC1, RIMKLA, RND3, RNF145, RNF17, RNFT2, ROBO2, ROS1, RPGR, RPIA,
RRAGD, RRAS2, RRM2, RRM2B, RSPH1, RSPH9, RTKN2, RTL6, RTTN, RUFY2, RUFY3, RUMY1, RYR2, S1PR4, SACS, SAE1, SAPCD1, SAPCD2, SATB2, SBF2, SBK1, SCIN, SCMH1, SCN11A, SCN4A,
SCN4B, SDC4, SDK1, SELENOP, SEMA4B, SEMA5A, SEMA5B, SEMA6D, SEMA7A, SEPTIN10, SERINC3, SERPINF1, SERTAD4, SFMBT1, SFT2D2, SGK1, SGMS1, SGO2, SGPL1, SH3BGRL2, SH3BP5, SH3D19, SH3KBP1, SH3RF1, SH3YL1,
SHCBP1L, SHOX2, SIM1, SIMC1, SIRT5, SIT1, SKIL, SLAMF1, SLAMF6, SLAMF7, SLAMF9, SLC10A7, SLC12A6, SLC12A7, SLC15A3, SLC16A1, SLC17A9, SLC1A5, SLC22A5, SLC23A2, SLC25A15, SLC25A27, SLC25A40, SLC29A4, SLC2A9,
SLC30A4, SLC35F2, SLC37A2, SLC39A8, SLC4A7, SLC60A1, SLC6A19, SLC7A3, SLC9A7, SLCO1B3, SLFNL1, SLIT3, SLPI, SMAP2, SMARCA2, SMARCA4, SMARCD2, SMC4, SMIM20, SMPDL3B, SMTN, SMTNL2, SNN, SNX2, SNX25,
SNX27, SNX5, SORBS2, SORCS2, SOWAHC, SPATA6, SPIB, SPO11, SPON1, SPRY2, SPSB1, SRGAP2, SRI, SSH3, ST3GAL6, ST6GAL1, ST6GALNAC3, ST8SIA4, STAC2, STAMBPL1, STARD8, STAT4, STAU2, STK35, STK4,
STON1, STOX2, STPG2, STRBP, STX17, SUSD1, SV2B, SVIL, SYCE2, SYDE1, SYNDIG1L, SYNE2, SYS1, SYT1, SYTL2, SYVN1, TAF4B, TANC1, TAPT1, TARBP1, TASOR, TBC1D10C, TBC1D32, TBC1D4, TBC1D8B,
TBXA2R, TCEAL9, TCF3, TCF7L2, TEAD1, TEAD2, TEX30, TFEB, TFPI, THEM4, THEMIS2, THRB, THSD1, TIAM1, TIFA, TIFAB, TLE4, TLNRD1, TLR4, TLR6, TLR9, TMC6, TMC7, TMC8, TMCC1,
TMEM109, TMEM131L, TMEM132A, TMEM132E, TMEM163, TMEM218, TMEM243, TMEM245, TMEM255A, TMEM263, TMEM267, TMEM35B, TMEM64, TMEM65, TMEM71, TMEM98, TMOD2, TMTC1, TNFAIP3, TNFRSF13C, TNFRSF19, TNFRSF21, TNKS2, TNN, TOM1L1,
TOR3A, TP53I11, TPD52, TPM3, TPPP, TPPP3, TPST1, TRA2A, TRAF3IP2, TRAK1, TRAM1, TRAM2, TREML2, TRIB2, TRIM2, TRIM24, TRNAU1AP, TRPC4, TSEN15, TSPAN13, TSPAN6, TTC39B, TTC39C, TTLL11, TTLL9,
TTPAL, TUBB3, TXNRD3, TYMS, UACA, UBA5, UBE2J1, UBE2L6, UBE2O, UCHL1, UCHL3, UCP2, UHRF1, UHRF2, ULBP1, UMOD, UNC93B1, USP24, USP44, UST, UVRAG, VANGL2, VASH2, VASN, VAT1L,
VAV2, VAV3, VEGFA, VIPR2, VOPP1, VPREB1, VPREB3, VWA7, WDFY4, WDR44, WLS, WNK2, WNT5B, XIRP2, XK, XRCC1, YOD1, ZBTB18, ZC2HC1A, ZC3H12D, ZC4H2, ZCCHC3, ZDHHC13, ZDHHC2, ZDHHC21,
ZEB2, ZFP36L1, ZFP69, ZFPM1, ZHX2, ZNF174, ZNF248, ZNF277, ZNF287, ZNF354C, ZNF365, ZNF382, ZNF395, ZNF407, ZNF428, ZNF483, ZNF496, ZNF518A, ZNF521, ZNF608, ZPBP2, ZSWIM9
